YK-4-279
Homo sapiens, Enrichr library Proteomics Drug Atlas 2023

Set type: proteins whose abundance changes after treatment with a compound
Resource: https://www.nature.com/articles/s41587-022-01539-0

Up-regulated or higher (146):
ABCC5, ADIRF, ANLN, APOE, ARHGAP23, ARMC5, ATF3, ATP5MF, ATP5PF, AURKA, BABAM2, BAG3, BAK1, BIRC5, BRD9, C1QTNF3, CCAR2, CCN2, CDCA2, CDCA8, CDKN1A, CDT1, CEP290, CERS4, CLU,
COL14A1, COX5B, CPA4, CPN1, CRYM, CSNK1G1, CST3, CST6, DLGAP5, DSTN, DTWD2, ELK1, F2, F5, FKBP2, FN1, FSIP2, FSTL1, FTH1, FTL, GAS2L3, GATC, GK, GTSE1, H1-0,
HBA1, HNRNPU, IFRD1, IGFBP2, IGFBP3, IGFBP6, INCENP, INPP5E, ITM2B, KIAA1586, KIF20A, KIF23, KIF2C, KIFC1, KLHL21, LLPH, LTBR, MDM2, MED18, MGST3, MIF, MNX1, MORF4L2, MRPL35, MRPS11,
MSANTD2, NANS, NDFIP2, NECTIN2, NPEPL1, NPHP1, OTC, OTUD5, PAFAH1B2, PEX13, PEX14, PLEK, PLK1, PRC1, PRDM10, PRELID3B, PRX, PTTG1IP, PUS3, QSOX1, RABEP2, RACGAP1, RASSF7, RBAK, RNASE4,
RND3, S100A2, SCAND1, SEPHS2, SERINC1, SERPINB8, SERPINE1, SGO2, SHCBP1, SIVA1, SLC30A1, SLC35A3, SMTN, SNAPC2, SNX19, SPINT2, SPOP, SSR1, STK17B, SUCLG2, TAGLN2, TIMP1, TIMP2, TIMP3, TINAGL1,
TK1, TMEM222, TMUB1, TNFRSF10B, TNFRSF12A, TNXB, TP53, TPCN1, TROAP, UBE2S, UQCRB, UQCRFS1, VTN, WNT10B, YAF2, ZC3H6, ZNF124, ZNF483, ZNF551, ZNF749, ZNF777

Down-regulated or lower (147):
ABCB8 ADGRG6 AEBP2 ANKMY2 APEX2 ARL2BP ATAD2 AXL BCAP29 BCAP31 BHLHA15 BMS1 CCDC137 CCNA2 CDC20 CDC25B CDC34 CDC42EP1 CEBPB CEP78 CEP97 CHTF8 CHURC1 CIRSR CMAS
CNTNAP3 CRAMP1 CSNK1D CYP24A1 DCLRE1B DDX10 DDX49 DDX52 DDX56 DHX37 DIAPH3 DOP1B DTX3L EHBP1 ERN1 EXD2 EXO1 EXPH5 EXTL2 FAR1 FBXO5 FEM1C FRMD6 GBF1 GLE1
H1-2 HERPUD1 HOXB7 HSF2 ID1 IP6K2 ISG20L2 KANK2 KIAA0586 KMT2E LMTK2 LPIN1 LRP5 MADD MANEA MARCHF6 MCL1 MCM3AP MDM4 MELK MICU2 MINDY2 MSX1 MTUS1 NACC2
NAV3 NHS NIFK NMU NOC3L NOL12 NOP53 ORC6 PCLAF PCMTD2 PDCD11 PDLIM2 PDP2 PIAS4 PLXNA3 PNPLA2 PPL PTK7 R3HDM4 RBM28 RCL1 REEP3 RFLNB RGPD5 RGS12
RHOBTB3 RNF5 RRBP1 RRM2 RRP36 RTL8C S100PBP SBNO2 SCD SDC1 SELENOI SEMA6B SENP1 SENP2 SERPINC1 SHKBP1 SIMC1 SLC25A36 SLC49A4 SREBF1 SREBF2 SRFBP1 SUN2 SYNE3 TACC1
TBC1D22B TENT2 TMEM131L TMEM9B TOMM40L TPGS1 TPM2 TRIM36 TRPC4AP USP37 UTP11 UTP14A UTP20 WDR76 ZC3H12C ZCCHC9 ZDHHC5 ZFAND5 ZNF22 ZNF768 ZNF770 ZNF771
